Gene list: K562 KI16425 10UM 24H
Species: Homo sapiens
Database: Enrichr library Sciplex Drug Perturbation Signatures 2025
Set type: genes differentially expressed after treatment with a drug or compound
Resource: https://jaspar.elixir.no/

Up-regulated or higher (499):
AARS1, ACBD6, ACTG1, ADGRE5, AFF4, AFG2A, AFG3L2, AGAP1, AGAP3, AIG1, AKAP8L, AKAP9, ALG6, ALKBH5, ALKBH8, ANAPC16, ANK1, ANO6, AP1G1, AP1S2, AP2M1, APOC1, AQR, ARHGAP21, ARHGAP5,
ARID1A, ASH1L, ASPH, ASPM, ASXL2, ATAD2, ATAD2B, ATF4, ATF6, ATP11B, ATP6V0A1, ATP6V0D1, ATRX, ATXN2, B2M, BACH2, BAZ2B, BBX, BCAS3, BCLAF1, BCR, BRD4, BRIP1, BTAF1, BTBD7,
CALN1, CALR, CALU, CAMKMT, CANX, CAPNS1, CAPZB, CASP9, CBFA2T2, CCNT2, CCNY, CD151, CD53, CD55, CD59, CDC42SE1, CDC73, CDCP1, CDH12, CDK13, CDK5RAP1, CENPL, CEP120, CEP128, CEP170,
CEP20, CEP57, CERCAM, CFAP161, CHCHD3, CHD4, CLINT1, CLTC, CMC4, CMIP, COG5, COPE, COPG2, COX6B1, CPT1A, CREB1, CREB3L2, CREG1, CRYZL1, CSPP1, CTNNAL1, CUX1, CYB5R4, CYBA, DAPK3,
DCTN2, DCUN1D1, DDX6, DHRS3, DIPK1A, DKC1, DLG1, DLK1, DNAH14, DNAJC16, DNM2, DSG2, DYM, EEA1, EFR3A, EGLN3, EIF3D, EIF4G3, ELF2, ELL2, ENOSF1, ENSA, EP300, EPAS1, EPG5,
EPS15, ERO1B, ETFA, EXOC4, EXOC6, EXOSC10, FAM120B, FAM133B, FAM13A, FAM13B, FAM193A, FBH1, FBXL13, FBXL20, FBXO28, FGD6, FKTN, FLNA, FMNL3, FOXO3, FTL, GALNT15, GALNT5, GANAB, GATA1,
GDE1, GEN1, GLG1, GLIS3, GMPR, GNAI3, GNPDA1, GOLGA4, GPATCH2L, GPATCH8, GRSF1, GTPBP2, H2AC6, HADHA, HBG1, HBG2, HIP1, HIPK2, HNRNPA1, HNRNPC, HOMER2, HS2ST1, HSDL2, HSP90B1, HSPA5,
IARS1, IBTK, ICAM1, ICE1, IGF2BP3, IKBIP, ILF3, ILRUN, INIP, INPP5F, INTS6L, INTS9, IQCB1, ISG20L2, JAK1, KAT6A, KATNBL1, KAZN, KCNH5, KCTD20, KDM1A, KDM4C, KDM5B, KDM6A, KEAP1,
KHDC4, KIAA0319L, KIF15, KIF2A, KLHL22, KLHL23, KLHL28, KMT2C, KMT2E, KPNA4, KRT18, KRT8, LAMP2, LGALS1, LIMS1, LMAN1, LMLN, LOC112694756, LONP1, LPIN1, LRBA, LRRC41, LRRC58, LUC7L, MACC1,
MACF1, MAGEB2, MAML2, MAP3K1, MAP3K5, MAP7, MAPKAP1, MAPKAPK2, MARCHF3, MARCHF8, MCAM, MECP2, MED13L, MED14, MICU1, MKNK2, MLXIP, MMAB, MORF4L1, MPHOSPH6, MRPL1, MRPL48, MSI2, MUSK, MYCBP2,
MYO16, MYO9B, MZT2B, N4BP2, N4BP2L2, NAMPT, NBAS, NBEAL1, NCOA1, NECTIN2, NEK7, NEMF, NF1, NFAT5, NFIA, NKTR, NME7, NOL9, NRBP1, NRDC, NSUN4, NUDT3, NUMB, NUP214, OR2AT4,
OSTC, P4HA1, PAPOLA, PARD3, PARP1, PBRM1, PCBD2, PCM1, PCSK6, PDIA3, PDIA4, PDIA6, PDLIM5, PDPK1, PHF19, PHGDH, PHIP, PHTF2, PIEZO1, PIK3C2A, PLCB1, PLCL1, PMM2, PNKD, POGZ,
POLA1, POLR1B, POLR1D, POLR3A, POU2F1, PPIG, PPP1R9B, PPP6C, PPP6R3, PRDM2, PRKACB, PRRC2B, PSMC6, PSMD5, PSMF1, PTPRB, QPRT, QRICH1, QSER1, RAB18, RAB5A, RAB8B, RABEP1, RAD9A, RAP1A,
RAPGEF2, RASA2, RB1CC1, RBM23, RCOR1, REV1, REV3L, REXO1, RFC3, RHAG, RHBDD3, RICTOR, RIOK1, RIOK3, RLF, RNASEH2B, RNF10, RNF111, RNF121, RNF24, RNF38, ROBO2, RPL15, RPL19, RPLP1,
RPS12, RPS18, RPS5, RPS8, RPS9, RSL1D1, RSRP1, RTCB, RTN4, RUNX1, SAMD4A, SAMD8, SAP130, SBF2, SBNO1, SCG3, SCLT1, SDCCAG8, SEC24A, SENP5, SEPTIN6, SERPINB9, SFTPA2, SH2B3, SIK3,
SINHCAF, SLC1A5, SLC22A23, SLC23A1, SLC25A37, SLC25A42, SLC2A13, SLC38A2, SLC6A8, SMAD2, SMARCC1, SMC3, SMC4, SON, SOX6, SPAG9, SPATS2L, SPCS3, SPPL3, SPTA1, SPTBN1, SQSTM1, SREBF2, SRGN, SRPK2,
SRSF4, SSR2, ST3GAL1, ST6GAL1, ST8SIA6, STAT3, STAU2, STRBP, STRIP2, STRN, STX2, STXBP3, STXBP4, SUMF1, SYNCRIP, SYNGAP1, TANGO2, TAPBP, TBC1D14, TBCE, TBL1X, TBL1XR1, TCF20, TCF25, TCF3,
TECR, TESK2, TEX10, TGFB1, TGFBR1, TIMP1, TLK1, TMCO1, TMED7-TICAM2, TMEM120B, TMEM165, TMEM263, TMEM63A, TMOD1, TMX2, TNFAIP8, TNKS, TOP1, TOP2B, TPR, TRAP1, TRIM56, TXNDC9, TXNRD1, TYW1,
UBAP2, UBE2B, UBE2D2, UBE2E1, UBE2G2, UBE2H, UBE3C, UBR4, UBXN4, UNC13D, USP49, VAPB, VCL, VCP, VDAC2, VEPH1, VKORC1L1, VPS13A, VPS39, VRK2, WAC, WARS1, WASHC5, WDPCP, WDR37,
WDR45, WDR45B, WEE1, WIPI2, WNK1, XPO5, XPR1, XRCC6, XRN1, YIF1B, YPEL1, ZBTB44, ZC3H7B, ZER1, ZFAND3, ZNF16, ZNF254, ZNF43, ZNF440, ZNF445, ZNF609, ZNF644, ZYG11B, ZZEF1

Down-regulated or lower (498):
ABHD12, ABHD3, ABL1, ACAP2, ACSS2, ACTN4, ADAM17, ADAM9, ADGRV1, AFF1, AGO3, AHCTF1, AHDC1, AIFM1, AK1, AMBRA1, ANAPC5, ANGPT1, ANKLE2, ANO10, ANXA7, AP2B1, AP3B1, ARAP1, ARB2A,
ARF1, ARFGEF1, ARHGAP17, ARHGAP6, ARID1B, ARID4B, ARL5A, ASF1B, ATF5, ATL2, ATP2A2, ATXN10, AVL9, BAZ1B, BCL2L1, BICD1, BIRC6, BMP2K, BRAF, BSG, CBFA2T3, CBFB, CCDC88A, CCND3, CCNI,
CCT3, CD2AP, CDCA8, CDK19, CDKAL1, CDR2, CELF1, CEMIP2, CENPF, CEP350, CEP85, CFAP251, CHD7, CHD9, CHST11, CKAP5, CLASP1, CLASP2, CLSPN, CNKSR3, CNOT1, CNOT10, CNTNAP2, COPG1, COQ4,
CPED1, CSE1L, CSMD1, CSNK2A2, CTBP2, CTDSPL, CUL3, CUL4A, CYB5B, DCAF5, DCAF6, DDOST, DENND1A, DENND5A, DHX30, DIP2A, DNAJC1, DNAJC9, DNM1L, DOCK2, DROSHA, DSPP, DTL, ECHDC1, EFTUD2,
EIF4E, EIF4G2, EIF5AL1, ELAPOR2, ELOVL6, EMC3, ENPP3, EPB41L2, ERI3, ERP44, ESRRA, ETNK1, F8, FAF1, FAM135A, FAM168B, FAM178B, FAM222B, FANCA, FANCI, FANCM, FAR1, FAU, FBXL17, FBXO11,
FBXO17, FBXO46, FBXW11, FCHSD2, FDFT1, FDPS, FNDC3A, FRRS1, FRS2, FSCN1, FUBP1, FUS, G3BP1, GAB2, GABPB2, GABRG3, GALK2, GALNT1, GALNT11, GAPDH, GART, GCFC2, GDA, GDI2, GFPT1,
GGA2, GINM1, GLB1, GLMN, GNAQ, GNB1, GNGT1, GNPAT, GON4L, GPBP1, GPC5, GPHN, GSK3B, GTF2F2, GTF2H1, GTF2H3, GULP1, HAT1, HBS1L, HEATR1, HERC2, HMBOX1, HMBS, HMGCS1, HNRNPA2B1,
HNRNPUL1, HP1BP3, HSP90AA1, HSPA4, HSPG2, IARS2, IGF1R, IGF2BP2, IGFBP5, IMMT, INTS8, INVS, IP6K1, ITCH, ITGB1, JARID2, KANSL1, KAT2B, KDM2A, KIF13A, KLF1, KLHDC10, KPNA6, KPNB1, KRT19,
LARP1B, LARP4B, LCLAT1, LIN9, LMBR1, LMTK2, LRPPRC, LRRC8B, MAP4K3, MAPK6, MARCHF6, MARK2, MAST2, MAVS, MBNL2, MBOAT1, MBTPS1, MED12, MEIOB, MEIS2, METAP1, METAP1D, METTL16, METTL8, MIB1,
MRE11, MROH1, MRPL13, MSH3, MTHFD1L, MTHFD2, MYB, MYLIP, NAP1L4, NARS1, NAT10, NCAPG2, NCBP3, NCOA3, NDC1, NIBAN1, NLK, NOC2L, NOSIP, NPEPPS, NPLOC4, NR6A1, NRCAM, NSMCE2, NSRP1,
NUFIP2, NUP153, NUP155, NUP160, NUP205, OLA1, OSBPL3, OSBPL6, OTUD7B, OXCT1, PABPC1, PABPC4, PACSIN2, PAIP2, PARVB, PBK, PCMT1, PDCD11, PDE4A, PDIA5, PDSS2, PFDN5, PFN1, PHACTR4, PHKB,
PICALM, PIK3CB, PITPNA, PKM, PKN2, PLEKHA5, PLIN3, PNPT1, POLE, POLR3E, POM121C, PPA1, PPM1D, PPM1E, PPM1F, PPM1G, PPP1R2, PPP2R5E, PPP4R1, PPP6R2, PRAME, PRDX3, PRELID2, PRKCB, PRKCSH,
PRKDC, PRMT5, PROC, PRPF38B, PRPF40A, PSMA3, PSMD11, PSMD14, PTBP3, PTEN, PTH2R, PTP4A2, PTPRJ, PTRH2, PUM2, PUS7, PXDN, RAB11FIP1, RAB21, RAB6A, RAD21, RALA, RANBP9, RBBP6, RBFOX2,
RBM39, RBM6, RBMX, RBPJ, RCC1, RCC1L, REEP3, RELN, RERE, RFC2, RFX2, RHEB, RHOBTB3, RIPOR3, RNF8, RPL18, RPL23A, RPL27A, RPL30, RPL36A, RPLP0, RPRD2, RPS14, RPS16, RPS19,
RPS21, RPS6, RPTOR, RRAS2, RREB1, RSRC1, SAMSN1, SAMTOR, SATB2, SBNO2, SCAI, SCAND3, SCARB1, SCD, SCFD2, SDHB, SEC31A, SERBP1, SETD2, SETX, SFPQ, SGMS1, SIPA1L1, SKIC3, SLC16A1,
SLC20A2, SLC22A4, SLC25A2, SLC25A21, SLC30A7, SLC35F5, SLC9A8, SLCO2B1, SLF2, SMURF1, SND1, SNX9, SPC25, SPECC1, SQLE, SRRM2, SSBP2, SSBP3, STAG2, STIP1, STK38, STT3B, STX12, STXBP1, STXBP5,
SUGP2, SUPT16H, SUPT3H, SUSD1, SUSD6, SUZ12, SYCP2L, SYK, SYNJ2, SYTL2, TAC4, TAF12, TAF3, TAF4B, TAOK1, TBC1D15, TBC1D5, TBK1, TCF12, TEAD1, TFDP2, TFPI, THRB, THSD4, TICRR,
TLK2, TMCC1, TMEM116, TMEM135, TMEM43, TMEM50B, TMEM63B, TNFRSF10B, TNRC6B, TPM3, TPST2, TPX2, TRAM2, TRAPPC10, TRAPPC8, TRIM24, TRIM27, TRIP12, TTC27, TTC28, TTLL10, TUBB, TUT7, TXNIP, TXNL1,
UBA6, UBAP2L, UBE2J2, UBE2K, UBE2Q2, UBE3A, UBXN7, UGGT2, UHMK1, UPF3B, URB1, USP15, USP48, USP8, UTP4, UVRAG, VARS1, VOPP1, VPS13C, VPS53, VRK1, VWA8, WDR26, WDR27, WDR33,
WRN, WSB1, WWOX, WWP1, XPO1, XRCC2, YWHAB, YWHAG, ZBTB11, ZC3H4, ZDHHC14, ZFPM2, ZFR, ZFYVE9, ZMYM2, ZMYND8, ZNF175, ZNF260, ZNF280B, ZNF710, ZSCAN5A, ZYG11A, ZZZ3
